Gene set: 28d CAF
Species: Rattus norvegicus
Database: Enrichr library TG GATES 2020
Set type: genes differentially expressed in rat or human cells and tissues after a compound
Resource: https://toxico.nibiohn.go.jp/english/

Genes (203):
Abcb1a, Abcg2, Ablim3, Acat2, Adgrg6, Adh1c, Adora2b, Akr1b7, Akr1c3l1, Aldh1a1, Aldh1a7, Aldh1b1, Aldh5a1, ALDR5, AMD2, Ap1s2, Apol7a, Arrdc3, Atg10, Atp6v0e2, B3gnt2, Baiap2l1, Bcar3, Bcl2l11, Bcl6b,
Bkgd, Bmal1, C2h4orf46, Ca3, Ccnf, Cdc42ep4, Cdc50b, Cdkn1a, Cds1, Cds2, Cemip2, Cgn, Chmp4c, Cish, Clk1, Cmtm6, Cmya5, Crem, Cry1, Crybg2, Csrp1, Ctps2, Cyb561, Cyp1a2, Cyp51,
Cyp8b1, Dbp, Ddit4, Dipk2a, Dusp1, Dynlt2b, Ednra, Eif4ebp3, Erg28, Fabp5, Fgf21, Filip1l, Flcn, Fmo5, Foxa1, Gadd45g, Gadl1, Glyatl2, Gnl3, Gpr146, Gramd4, H1f0, Helz2, Herpud1, Hes1,
Hhex, Hsd11b2, Hsd17b2, Idi1, Ier3, Ier5, Ifgga2l1, Il6r, Inhba, Ip6k2, Isg20, Jade1, Jchain, Jun, Kcnh1, Kctd6, Klf10, Klf11, Klf15, Klf2, Klf9, Ldaf1, Lgals9, Lgalsl, Lmo7,
LOC102546432, LOC102549726, LOC501038, Lpin1, Map2k6, Mbp, Me1, Mex3b, Mfsd2a, Mgll, Mid1ip1, Mt2, Mx2, Myo7b, Nab2, Nedd9, Net1, Nfil3, Nim1k, Npas2, Nr0b2, Nr1d1, Nr1d2, Nr3c1, Nrep,
Nrip1, Nutf2, Oas1a, Olr59, Osbpl3, Parp4, Pde4b, Per2, Phlda3, Pim3, Pla2g12a, Plcxd2, Pnn, Pparg, Pptc7, Prodh1, Proser2, Pxmp4, R3hdm2, Rab30, Rab32, Rb1, Rcan1, Rcan2, Retreg1,
Rhpn2, Rnf125, Rnf19a, Rprm, Rsrp1, Rtp3, S1pr2, Sall1, Satb2, Scd, Sdr42e1, Sgk1, Sh3bp5, Simc1, Skil, Slc10a2, Slc16a12, Slc1a2, Slc22a5, Slc27a5, Slc34a2, Slco1a6, Slfn3, Smad7, Spa17,
Spsb4, Sqle, Sqor, Stac3, Sulf2, Syne2, Tcp11l2, Tef, Tirap, Tm7sf2, Tmem64, Tom1l2, Tra2a, Traf3ip2, Trib1, Trim24, Trim36, Tsc22d1, Tyro3, Uba7, Ugt2b1, Ugt2b34l1, Vgll4, Vsig10, Wasf1,
Zfp354a, Zfp420, Zfp90
